# Cells-Containing Interleukin-17 Giardia Lamblia GSE130256 1

Organism: Mus musculus
Source: Enrichr library RNAseq Automatic GEO Signatures Mouse
Set type: genes differentially expressed between conditions of a GEO RNA-seq study

Up-regulated or higher (250):
Scarf1, Arpin, Slco5a1, Irf6, Exoc3l4, Fkbp10, Vdr, Hip1, Ccl9, Syde1, Nes, Plxnb2, Bri3bp, Dlg4, Aldh2, Rassf4, Lima1, Rgs12, Slc44a5, Ston1, Syn3, Gm266, Tmem181a, Evc2, Hsd3b7,
Adamtsl4, Entpd5, Heatr9, Gclm, Pcsk4, Ube2l6, Nostrin, Tmod2, Zscan12, Hyal2, Gria3, Sox18, C1qtnf6, Gm13238, Batf3, Praf2, Cpeb1, Lmo2, Dok4, Ogfrl1, Plxna1, Ephb4, Il15ra, Gstp1, Cd151,
Angpt2, Gpr176, Scn4b, St3gal2, Efna2, Stxbp6, Hap1, Cd80, Slc25a29, Plekhs1, Ccdc85b, Gyg1, Lrp3, Rasgrf2, Tmem181b-ps, Sp6, Pla1a, Enox2, Il15, Sbf2, Mex3b, Etv3l, Nedd4l, Obsl1, Egfl7,
Slco2a1, Rhobtb3, Pam, Marveld1, Nectin2, Mylk, Hgsnat, Aifm3, Vwf, Clec14a, Ttc39a, Zfp217, Hoxb8, Ptk7, Sh3bp1, Tmcc3, Agrn, Prrx1, Dnaaf3, Mex3a, Smo, Net1, Pip4p2, Dpysl5, Vangl1,
Sema7a, Angptl2, Layn, Kirrel1, Papss2, Ccdc9b, Hmga2, Me1, Caskin2, Ca8, Asb11, Mapk12, Trem2, Bst1, Ahnak2, B3gnt3, Cpt1c, Vsig10, Lrp13, Flt3, Cxcl5, Igsf9, Axl, Ctsd, St6galnac6,
Perm1, Tpm1, Samd14, Zbtb14, Gstp2, Mmp8, Arc, Efemp2, Ghdc, Stap2, Slc6a19, Serpinh1, 5730409E04Rik, Lyst, Myof, Nfic, Inpp5j, Slc48a1, Cpne2, Adamtsl5, Ehd2, Ltbp2, Zfp521, Ccnd1, Scarf2,
Fam171a1, Mtap, Zmym6, Arhgap28, Tns3, Ly6a, Bahcc1, Brsk1, Ptgis, Akr1b8, Pfkfb3, Mpzl2, Plek2, Dcxr, F7, Cacnb1, Tmcc2, Lims2, Fscn1, Tspan4, Rgma, Megf8, B4galt2, Slc4a8, Lta,
Prkar2b, Synpo2, Pgpep1, Nkain1, Tnni3, B4gat1, Ccdc33, Ddit4l, Nrp2, Zfp111, Zfp365, Macroh2a2, Dscaml1, Ajuba, Iffo2, Mr1, Cyp27b1, Mmp15, Nicn1, Pgap2, Rragd, Slc22a23, Aldh3b1, Nol4l, Igdcc4,
Cdh2, Scd2, Npr1, Pnp2, Tcaf1, Cdr2l, Tmem150c, Eng, Slc5a5, Plod1, Wtip, Lrp8, Strip2, Slc16a7, Sh3bp4, Stx2, Plscr3, Ccl17, Pik3r2, Hspg2, Lrrc4b, Trip6, Adgrg6, Ak1, Pacc1,
Lrfn3, Pf4, Adm, Col18a1, Nxpe2, Thsd1, Nudt17, Ampd3, Ptges, Tbc1d32, Tspan9, Lpl, Pdgfra, Pls3, Hs1bp3, Fggy, Aox1, Nedd4, Afap1l1, Phlda3, Pcbp4, Gsta4, Ttyh2, Ddah1, Neo1

Down-regulated or lower (250):
Ska3, Anxa11, Pclaf, Cdca2, Birc5, Mtbp, Ern1, Ndc80, Pcyt1b, Il5, E2f8, Spc24, Troap, Dsn1, Eaf2, Espl1, Cdc20, Ctla4, Hmcn2, Ncapg, Aurkb, Cdca8, Cenph, Ccnb1, Hspa1b,
Arel1, Diaph3, Anln, Sub1, Cep55, Igkv17-127, Igkv3-5, Samd11, Stra6l, Ighv1-9, Cenpt, Cdca5, Ighg1, Spag5, Kif14, Kif4, Cdc25c, Rgs2, Ighv1-39, Ticrr, Havcr2, Ighv1-59, Odc1, Tmem156, Cenpf,
Rrm2, Ncaph, Ska1, Gzmf, Zwilch, Kif20a, Gm5641, Gzmc, Rgs9, Ighv1-22, Cdk1, Ighv2-9-1, Sdc1, Sack1d, Stat5a, Tram2, Tspoap1, Mcm6, Sipa1l1, Igkv4-61, Ky, Wdr62, Lmnb1, Incenp, Cdca3,
Sntb1, Pspc1, Ighv8-8, Rbm3, Ighg2b, Icos, Ighv1-72, Aurka, Dppa2, Nr4a1, Aspm, Brca1, Scin, Cdc45, Fos, Tigit, Dusp4, Neil3, Ing3, BC030867, Poc1a, Prdm11, Cables1, Ighv1-26, Ccr10,
2700099C18Rik, Htr1d, Rad54b, Ccna2, Isy1, Cip2a, Traip, Trip13, Dynlt5, Rad54l, Hspa1a, Sgo1, Kif23, Rad51, Ifitm1, Plagl1, Neil1, Pimreg, Klf4, Sh2d2a, Gfi1, Top2a, Pif1, Npnt, Clspn,
Tbc1d30, Ighv3-6, Ret, Stmn1, Myb, Cenpa, Cnnm2, Ighv1-52, Kif18b, Ccr8, Prmt2ip, Aicda, Lig1, Parp8, Nt5e, Plk1, Tpx2, Speer1d, Rasgef1b, Vps37b, Ncald, Mcm5, Chaf1a, Tacc3, Cenpe,
Ighv1-58, Ckap2l, Rad51ap1, Kif20b, Kntc1, Pole, Cks1b, Kpna2, Ubl5, Ighv5-6, Foxp3, Ighv9-2, Fosb, Calca, Racgap1, Ighv5-17, Pbk, Uba5, Ighv1-74, Hmgb2, Bub1b, Prc1, Rora, Cks2, Fam107b,
Lrrn3, Ighv1-19, Osbpl3, Kif15, Ighv5-4, Kif11, Mcpt2, Dlgap5, Nek2, Hs3st1, Ifngr1, Adh4, Abcb1a, Ighv5-16, Tagap, Bcl2l11, Mad2l1, Speer1j, Ttk, Ccnb2, Arhgap11a, Igkv4-72, Bub1, Klra8, Pde4d,
Sgip1, Dnm3, Sgo2a, Pdia6, Tnfaip3, Arid5a, Myl4, Nr4a2, Pdcd1, Mis18bp1, Nusap1, Sgpp2, Lmo4, Gata3, Gpr171, Emb, Bmp8a, Hmgn2, Mki67, Kif2c, Igkv8-30, Cenps, Cblb, Cmas, Hba-a2,
Ube2c, Speer1i, Ighv14-3, Ect2, Sytl2, Or13a27, Hbb-bt, Prr11, Tnip3, Tg, Asf1b, Igkv10-94, Hlf, Iqgap3, Prg2, Igkv3-12, Rasd1, Camk4, Mcpt1, Igkv15-103, Ncapd2, Nuf2, Foxm1, Ckap2, Klrg1

Study: GSE130256
